Organism: Homo sapiens
Source: Enrichr library LINCS L1000 Chem Pert
Set type: genes differentially expressed after treatment with a drug or compound
Resource: https://clue.io/

Up-regulated or higher (151):
AAMDC, ABAT, ACBD3, ACKR3, ADH1C, ALDH3A2, AMACR, ANK3, ANKRD10, ANPEP, AOC1, APLP2, ASAP2, ATP9A, AZU1, BAG6, BEX1, BTG1, BTN3A2, CAPG, CBLB, CCNG2, CCPG1, CDK19, CDKN2C,
CEACAM5, CEACAM6, CEBPA, CELF2, CERS6, CFTR, CHIC2, CST3, CTSA, DDAH2, DDX17, DECR1, DEFB1, DEPP1, DUSP10, ECHDC2, EHF, ELF3, ERBB2, ERBB3, FOXO3, FOXO4, FUCA1, GABARAP, GCC2,
GLRX, GLUL, GOLPH3L, GPX1, GRN, GSN, H2AC6, H2BC5, HBP1, HCP5, HLA-B, HLA-C, HLA-E, HLA-F, HLA-G, HMOX1, HNMT, HSD17B11, HSPB1, HTATIP2, IDH1, IDH3G, IDS, IFI27, IFI6,
IRF9, ITFG1, JAG1, KLHL24, LCN2, LXN, LY75, LYZ, MAFB, MAN1C1, MAOA, MAOB, MGST3, MT1M, MTSS1, MVP, MXI1, NAV2, NBPF10, NEU1, NINL, NIPSNAP1, NUPR1, OLFM4, PBLD,
PCK1, PDZK1IP1, PHYH, PIK3C2B, PIK3IP1, PLPP3, PRSS8, PSMB8, PSMB9, QPRT, RETREG1, RNASE1, RSRP1, SAT1, SCAND1, SELENOP, SEMA5A, SERINC3, SERPINA1, SERPINB1, SESN1, SGK1, SH3BGRL, SLC26A2, SLC3A1,
SLC4A4, SMPDL3A, SOX4, SQSTM1, SULT1A1, SULT1A2, SYT17, TMC5, TMEM59, TMPRSS2, TMSB15A, TNFSF10, TOX3, TPP1, TRIM22, TST, TUBA1A, TXNIP, UCP2, VAT1, WASHC3, WDTC1, WFDC2, YPEL5, ZNF185,
ZNF91

Down-regulated or lower (141):
EXO1, PCLAF, PYCR1, NBL1, RIOX2, ITM2A, PAX5, TIMM9, FXYD5, EIF1AX, PLCXD1, SPARC, CEMIP, MCM2, EGR2, BCAT1, FEN1, ITGB5, ABCE1, MCM4, AGPAT5, CTPS1, NLE1, EREG, RRM1,
CPE, PCNA, DPH2, INPP1, PRPF4, EFEMP1, CCNB2, GINS2, NOLC1, CDK1, RFC2, CDC20, DUSP5, WT1, LEF1, AK4, BIRC5, CDC6, CCNA2, NOP16, IER3, MRTO4, USP13, COL5A2, NME1,
ASNS, POLE2, DUSP6, HSPD1, CCDC86, SCGB1D2, ADGRG2, DDX21, PNO1, CD320, ELOVL6, IARS1, FASN, LY6E, PHLDA1, IFI16, DKK1, FOSL1, CCDC85B, FGFBP1, POLR1G, UBE2C, CKS1B, PPAT, PAICS,
TYMS, NOP56, MRPL3, CSRP1, SERPINE2, IFRD2, SCGB2A2, RAN, EGR3, MCM6, ENO1, FST, DUSP2, MCM10, TNC, APOBEC3B, MCM3, LOXL1, GAL, C1QBP, FABP5, TWNK, P2RX5, AUTS2, CENPU,
DNAJC9, RRP12, LTF, CAV1, SLC7A5, HSPA8, PUS7, CDK4, SLC7A11, PUM3, MELK, POLD2, GLS, RFC3, DPT, PLK1, PSAT1, TK1, GRWD1, FKBP11, DHCR7, NPM3, TRIP13, PPIF, DTL,
PHLDA2, CXCL12, COTL1, RRM2, MTHFD2, DKC1, MYC, IGHM, ODC1, SRM, SUV39H1, NPM1, CYP1B1, RRS1, BOP1, TOP2A

Gene set: LJP009 HT29 24H-PD-0325901-0.37
